# Intrinsic Xenobiotic Resistance Niche GSE114249 1

Organism: Mus musculus
Source: Enrichr library RNAseq Automatic GEO Signatures Mouse
Set type: genes differentially expressed between conditions of a GEO RNA-seq study

Up-regulated or higher (250):
2900026A02Rik, A1cf, Abca3, Abcd3, Abcg2, Abhd14b, Acaa2, Acad11, Acadm, Acadvl, Acat1, Aco2, Acot11, Acp6, Acy1, Adck5, Adipor2, Adtrp, Ak3, Akap9, Akr7a5, Aldh16a1, Aldh3a2, Aldh9a1, Aldob,
Anxa13, Aoc1, Ap1g2, Apoa1, Apol10a, Aqp1, Aqp11, Arhgap32, Arhgef19, Asah2, Aspa, Atp1b1, Atp5f1c, Atp5if1, Atp5pf, Atp5po, Atp6v0a2, Atp9a, AU040320, Axin2, B4galnt1, Baiap2l2, Bche, Bend7, Bkgd,
Bpnt1, Brpf3, C1qtnf12, Calm3, Casp7, Ccl25, Cdkn2b, Cds1, Cenpv, Chchd3, Chdh, Cib1, Cisd3, Clcn3, Cldn15, Clec2h, Clic5, Cmtm4, Cnnm4, Cobl, Cpped1, Cpt2, Cryl1, Scp2, Ctdspl,
Cubn, Cyb5b, Cyc1, Dab2ip, Dag1, Dbi, Ddc, Decr1, Dennd2d, Dhcr24, Dhrs11, Dhrs4, Dnm1, Dolpp1, Dpyd, Dqx1, Ebp, Echs1, Efnb1, Ehhadh, Elovl6, Enpep, Entpd5, Erbb2, Esrra,
Etfb, Etfdh, Etl4, Fabp2, Fam135a, Fam234a, Fam98c, Farp2, Fbxo25, Fmo4, Fmo5, Fnbp1l, Gna11, Gphr, Gprin3, Gsdme, Gtf2ird1, Gucd1, Gucy2c, H2-T3, Hacl2, Hadh, Hadha, Hadhb, Hectd3,
Hepacam2, Heph, Hnf4g, Hsd17b11, Ipmk, Iqgap2, Kbtbd11, Khk, Lclat1, Letm1, Lpcat3, Lrba, Lta4h, Lypla1, Mapk3, MARC2, Mcu, Mdh1, Mdp1, Me2, Mgam, Mgat3, Mgat4a, Mlxipl, Mtch2,
Mttp, Myo1a, Myo1d, Myo6, Myrfl, Naaladl1, Nadsyn1, Nags, Naip6, Naprt, Ndrg3, Ndufv1, Nhsl1, Nlrp6, Nol4l, Npas2, Npc1l1, Nr1i2, Papss1, Patj, Pde5a, Pde9a, Pdzk1, Pgap6, Pgpep1,
Pik3r2, Plac8, Plb1, Plcb3, Pld1, Plekha6, Pls1, Pm20d1, Pmm2, Ppip5k1, Ppip5k2, Prkcz, Prlr, Prxl2b, Ptk6, Ptprf, Qng1, Reep6, Rep15, Rfk, Rnf128, Rnf141, Scin, Sectm1b, Sema4a,
Sepsecs, Septin5, Sesn1, Sfxn1, Shroom3, Siae, Sis, Slc10a5, Slc25a10, Slc25a15, Slc26a6, Slc27a4, Slc34a2, Slc35a3, Slc35f2, Slc35g1, Slc39a4, Slc52a2, Slc6a20a, Smim24, Smpd3, Soat2, Sort1, Ssx2ip, St3gal4,
Stap2, Stard4, Suclg1, Svip, Tfdp2, Thra, Tjp3, Tkfc, Tm6sf2, Tmem184a, Tmem236, Tmem94, Tnik, Tonsl, Tprn, Trpm4, Ttc38, Uqcrfs1, Vdr, Vipr1, Vnn1, Vwa8, Xpnpep1, Xpnpep2, Zzef1

Down-regulated or lower (250):
Cxcl1, Ifi202b, Rbms1, Pakap, Cd44, Dusp1, Nkd2, Baz1a, Fstl1, Sh3pxd2b, Piezo1, Crem, Tpm2, Fnip2, Nfkbia, Has1, Trim35, Impact, Rusc2, Fam20c, Gfpt2, Nlgn2, Ccnl1, Rab8b, Cd83,
Pvr, Ckap4, Gpr137b, Stx6, Ppfibp1, Bdkrb1, Hspb1, Hk2, Serpinb9b, Mmp19, Aebp1, Tubb6, Nfkb1, Phldb1, Iffo2, Pdpn, Myl9, Timp3, Samsn1, Sipa1l2, Bcor, Stx11, Spry2, Snx8, Igfbp5,
Cxcl2, Cd53, Ifitm3, Ngf, Cd14, Atp2b4, Abcc1, Dab2, Lilrb4a, Pde4b, Il7r, Frmd4a, Atp1b3, Numbl, Socs5, C3, Tnfrsf9, Ywhag, Chst11, Ninj1, Icam1, Ltbp4, Lum, Ccn1, Hspa1b,
Vasn, Lif, Vim, Csf1, Dmpk, Ier3, Pgf, Gas7, Csf2rb2, Sfr1, Nr4a1, Dcbld2, Spred1, Mdfic, Ptgs2, Zfp516, Plbd2, Mthfr, Rtn4, Tpcn2, Eno2, Cebpb, Slc41a1, Lama2, Hk3,
Akap12, Rgs1, Map4k4, Zc3h12c, Rbpj, Pld3, Cav1, Gem, Slc2a1, Lilrb4b, Itga5, Znrf1, Smtn, Zswim4, Dennd4a, Thbs3, Zeb2, Dcn, Msn, Tiparp, Fem1c, Renbp, Slc7a5, Spire1, Calca,
Ppp1r15a, Basp1, Tatdn2, Atp6v1a, Rilpl2, Ripor1, Tnfrsf26, Atp10a, Egr1, Abtb2, Cebpd, C9orf72, Dpt, Rgs5, Gadd45b, Ramp3, Cstb, Ereg, Fmnl2, Trpv4, Plk2, Ier5, Patl1, Mmp12, Ly9,
Fndc3b, Mgp, Actg2, Atp11a, Gla, Tcirg1, Osbpl8, Gga2, Csrp1, Fosl1, Cnn1, Csrnp1, Adm, Cfap43, Fgfr1, Slc7a11, Arl4c, Medag, C4b, Far1, Synm, Slit3, Sik3, Emilin2, Sele,
Ccl7, Clcf1, Tnfrsf11b, Slco3a1, Wdr91, Nrp2, Tnxb, Sun2, Slc39a6, Cxcr4, Cdh5, Vcam1, Tmed5, Tpm4, Lmcd1, Thbd, Gadd45g, Syk, Myo5a, S1pr2, Tmem132a, Sod2, Dtnbp1, Plaur, Ccl2,
Nr4a2, Hspa1a, C7, Cd274, Trio, Baiap2, Hilpda, Crybg3, Gm15280, Plin2, Irak3, Serpine1, Qki, Nfkbiz, Grem1, Jdp2, Dusp10, Slc66a2, Clec4d, Thbs1, Scpep1, Nr4a3, Arhgap10, Flnc, Il6,
Rnf149, Stard13, Serpinb9, Rel, Ctdp1, Pdlim4, Ndrg1, RP24-560O24.2, Soat1, Hmox1, Sqstm1, Arhgap24, Epb41l2, Gabarapl1, Sntb2, Pf4, Tmem123, Wwtr1, Nabp1, Slc15a3, Slc29a3, Tnip2, Prmt2ip, Frmd6, Tnfaip3

Study: GSE114249
